# CPC006 PL21 6H-BRD-K49371609-0.09

Organism: Homo sapiens
Source: Enrichr library LINCS L1000 Chem Pert
Set type: genes differentially expressed after treatment with a drug or compound
Resource: https://clue.io/

Up-regulated or higher (154):
AAGAB, ABCE1, ACAA2, ACAD8, ADCY9, ADRA1A, ADSL, AFF1, AKAP13, AKAP17A, ALMS1, ANKRA2, API5, APOBEC3A, APOE, ARHGAP33, ARHGAP35, ARIH1, ATP5F1D, ATP6V0A1, ATP6V0E1, BMP10, CA3, CAND1, CAPZA2,
CASP1, CCL17, CCNB1, CCND2, CDK2AP1, CFLAR, CLCNKB, CLDN15, CLIP1, CMAS, COPZ1, CYP51A1, DCAF11, DDX31, DICER1, DIPK2B, DLEC1, DMWD, DOCK6, DTNA, EHD2, EI24, EN1, EPHA3, EPOR,
ERG, FAM234B, FASTKD5, FRZB, GNAI3, GPALPP1, GRIN1, GUF1, HACL2, HIC2, HSPA13, HUNK, HUS1, ID4, IDH3A, IFT122, IL16, INF2, INTS9, IPO7, IQGAP1, ITGA8, ITGB3, KAT8, KCND3,
KCNK7, KIAA0509, KIF18B, KLHL20, KRT16, LAMB1, LDLRAP1, LOC100170939, LOX, LRCH1, MAB21L1, MAP4K5, MARS1, METTL4, MIS18A, MLEC, MTCL1, MTMR1, NALF2, NEU2, NFIB, NOC2L, NPEPL1, NPFFR1, NPR2,
NQO2, NR2F6, NR3C1, NR4A2, NR4A3, NRP1, ODAD2, OR10J1, P2RY14, P2RY2, PAX8, PKLR, PNOC, POLR1HASP, PPFIBP2, PPIA, PPP2R5D, PPP6R1, PRPSAP2, PRR14, PSG1, PTMA, PTPRC, RARB, RBCK1,
REEP4, RPA1, RPAP1, RREB1, SHTN1, SLC14A2, ST3GAL6, SULT1E1, SYNRG, TBC1D1, TCF12, TCF3, TDRD3, TGM2, TRPM3, WASHC3, WFDC8, XK, YRDC, ZNF787, ZNF839, ZNF84, ZNF93, ZNHIT1, ZNHIT3,
ZNRF4, ZP2, ZPBP, ZRSR2

Down-regulated or lower (77):
- ABHD2 (abhydrolase domain containing 2, acylglycerol lipase)
- ACAT1 (acetyl-CoA acetyltransferase 1)
- ACTB (actin beta)
- ADAMTS2 (ADAM metallopeptidase with thrombospondin type 1 motif 2)
- ADCY2 (adenylate cyclase 2)
- AKAP10 (A-kinase anchoring protein 10)
- ANKRD36BP2 (ankyrin repeat domain 36B pseudogene 2)
- AOAH (acyloxyacyl hydrolase)
- ARF1 (ARF GTPase 1)
- ARL6IP4 (ARF like GTPase 6 interacting protein 4)
- ASS1 (argininosuccinate synthase 1)
- ATP6V1D (ATPase H+ transporting V1 subunit D)
- BABAM2 (BRISC and BRCA1 A complex member 2)
- BAIAP2 (BAR/IMD domain containing adaptor protein 2)
- CA14 (carbonic anhydrase 14)
- CBR3 (carbonyl reductase 3)
- CCDC144A (coiled-coil domain containing 144A)
- CDV3 (CDV3 homolog)
- CENPC (centromere protein C)
- CEP83 (centrosomal protein 83)
- CHMP6 (charged multivesicular body protein 6)
- CLPTM1 (CLPTM1 regulator of GABA type A receptor forward trafficking)
- CNOT4 (CCR4-NOT transcription complex subunit 4)
- COMT (catechol-O-methyltransferase)
- CPSF6 (cleavage and polyadenylation specific factor 6)
- CRY1 (cryptochrome circadian regulator 1)
- CRYGC (crystallin gamma C)
- CYB5B (cytochrome b5 type B)
- DEGS1 (delta 4-desaturase, sphingolipid 1)
- DHRS7B (dehydrogenase/reductase 7B)
- DIAPH1 (diaphanous related formin 1)
- DKC1 (dyskerin pseudouridine synthase 1)
- DNAJA3 (DnaJ heat shock protein family (Hsp40) member A3)
- DNM1 (dynamin 1)
- DSG2 (desmoglein 2)
- EED (embryonic ectoderm development)
- EIF2AK1 (eukaryotic translation initiation factor 2 alpha kinase 1)
- EIF4EBP1 (eukaryotic translation initiation factor 4E binding protein 1)
- EML3 (EMAP like 3)
- EPB41L2 (erythrocyte membrane protein band 4.1 like 2)
- EPRS1 (glutamyl-prolyl-tRNA synthetase 1)
- EVL (Enah/Vasp-like)
- EXTL3 (exostosin like glycosyltransferase 3)
- FAM193A (family with sequence similarity 193 member A)
- FAM222B (family with sequence similarity 222 member B)
- FBXL6 (F-box and leucine rich repeat protein 6)
- FBXW4P1 (F-box and WD repeat domain containing 4 pseudogene 1)
- FGFR2 (fibroblast growth factor receptor 2)
- FIS1 (fission, mitochondrial 1)
- FKBP4 (FKBP prolyl isomerase 4)
- GAD1 (glutamate decarboxylase 1)
- GIP (gastric inhibitory polypeptide)
- GNPDA1 (glucosamine-6-phosphate deaminase 1)
- GSTA4 (glutathione S-transferase alpha 4)
- GUCY1A2 (guanylate cyclase 1 soluble subunit alpha 2)
- GUCY1B1 (guanylate cyclase 1 soluble subunit beta 1)
- GZMB (granzyme B)
- HFE (homeostatic iron regulator)
- HOXA10 (homeobox A10)
- HROB (homologous recombination factor with OB-fold)
- HTATSF1 (HIV-1 Tat specific factor 1)
- ICAM3 (intercellular adhesion molecule 3)
- JAKMIP2 (janus kinase and microtubule interacting protein 2)
- JPT2 (Jupiter microtubule associated homolog 2)
- KIT (KIT proto-oncogene, receptor tyrosine kinase)
- MELK (maternal embryonic leucine zipper kinase)
- MNAT1 (MNAT1 component of CDK activating kinase)
- PIK3C3 (phosphatidylinositol 3-kinase catalytic subunit type 3)
- PLS1 (plastin 1)
- PSIP1 (PC4 and SRSF1 interacting protein 1)
- RBM15B (RNA binding motif protein 15B)
- SCP2 (sterol carrier protein 2)
- SMIM8 (small integral membrane protein 8)
- STAT5B (signal transducer and activator of transcription 5B)
- YJU2 (YJU2 splicing factor homolog)
- ZNF586 (zinc finger protein 586)
- ZXDB (zinc finger X-linked duplicated B)
